CRCGN016_MCF10A.WT.HP_24H:B18
Homo sapiens, Harmonizome dataset Carcinogenome Chemical Perturbation Carcinogenicity Signatures

ficz 0.33 um perturbation at 24 h in MCF10A.WT.HP (Carcinogenome)

Set type: small molecule perturbation
Association: gene-small molecule perturbation associations by differential expression of gene following small molecule perturbation
Measurement: gene expression by L1000 assay

Increased expression (49):
- CRELD2 (CRELD disulfide isomerase 2)
- SNAP25 (synaptosome associated protein 25)
- ARID5B (AT-rich interaction domain 5B)
- CASP2 (caspase 2)
- E2F2 (E2F transcription factor 2)
- STK10 (serine/threonine kinase 10)
- GATA3 (GATA binding protein 3)
- ABHD4 (abhydrolase domain containing 4, N-acyl phospholipase B)
- MTA2 (metastasis associated 1 family member 2)
- TIPARP (TCDD inducible poly(ADP-ribose) polymerase)
- HSD17B11 (hydroxysteroid 17-beta dehydrogenase 11)
- STMN2 (stathmin 2)
- RALA (RAS like proto-oncogene A)
- AGR2 (anterior gradient 2, protein disulphide isomerase family member)
- RPH3A (rabphilin 3A)
- PRDM16 (PR/SET domain 16)
- INCENP (inner centromere protein)
- NLRP1 (NLR family pyrin domain containing 1)
- MRLN (myoregulin)
- CCNL1 (cyclin L1)
- TP73 (tumor protein p73)
- MFAP5 (microfibril associated protein 5)
- IL1B (interleukin 1 beta)
- GALR3 (galanin receptor 3)
- KLF15 (KLF transcription factor 15)
- HEG1 (heart development protein with EGF like domains 1)
- ANGPT4 (angiopoietin 4)
- TAGLN3 (transgelin 3)
- MCHR1 (melanin concentrating hormone receptor 1)
- IL12RB1 (interleukin 12 receptor subunit beta 1)
- OVOL1 (ovo like transcriptional repressor 1)
- GABRG2 (gamma-aminobutyric acid type A receptor subunit gamma2)
- DKKL1 (dickkopf like acrosomal protein 1)
- PCDHGA9 (protocadherin gamma subfamily A, 9)
- NOS1AP (nitric oxide synthase 1 adaptor protein)
- PAX1 (paired box 1)
- INSL6 (insulin like 6)
- KCNA10 (potassium voltage-gated channel subfamily A member 10)
- GJB5 (gap junction protein beta 5)
- INSRR (insulin receptor related receptor)
- HCRT (hypocretin neuropeptide precursor)
- RLBP1 (retinaldehyde binding protein 1)
- KRTAP5-3 (keratin associated protein 5-3)
- CNGA3 (cyclic nucleotide gated channel subunit alpha 3)
- TMEM40 (transmembrane protein 40)
- KCNQ3 (potassium voltage-gated channel subfamily Q member 3)
- RUNDC3A (RUN domain containing 3A)
- ATP1A3 (ATPase Na+/K+ transporting subunit alpha 3)
- KCNJ14 (potassium inwardly rectifying channel subfamily J member 14)

Decreased expression (26):
YME1L1, HMG20B, PSMB8, HAT1, ABI1, S100A8, MTPAP, WAC, THAP11, KIF20A, RFC2, BASP1, TOMM34, BPHL, CRTAP, SCAND1, PRPF18, PHYH, NGRN, G3BP1, UFSP2, PDSS1, TTI1, KIF5B, SEPHS1,
OCEL1
